HES6 OE MOUSE GSE36433 CREEDSID GENE 1432 DOWN
Mus musculus (genes given as human orthologs), ChEA3 benchmark signatures

Content: genes that go down after a single transcription factor is knocked out, knocked down or overexpressed (GEO study)

Genes (301):
ABCA1 ABCC8 ACKR3 ACOX2 ACP3 ADAMTS1 ADRB2 AIDA ALDH2 ALDH9A1 AMOT ANO10 ANTXR2 ANXA1 AOC1 AP3S2 APCDD1 APOE ARF3 ARG2 ARHGEF3 ARL1 ARL6IP5 ARPC5 ATP1B1
ATP2A1 ATP2B1-AS1 B3GALT4 BCAS1 BCYRN1 BEGAIN BEX1 BRINP3 CBLN2 CBX7 CCDC47 CCDC69 CD99L2 CDS1 CFAP69 CFD CHPF CHPT1 CITED2 CKMT2 CLUL1 CMTM6 CMTM8 CNGA1 COBL
COLEC12 COPG2 COX17 CPE CPLX1 CPNE3 CPQ CRACDL CSMD1 CTBS CTSB CTSF CTSZ CWC15 CYB561A3 CYCSP52 CYSTM1 DCN DDC DDIT4L DEFB126 DLG4 ECI2 EFHD1 EFNA5
EIF4A2 ENDOD1 ENPP5 EPHX1 EPHX4 EPYC ETNK2 FAM111A FAM135A FAM171A1 FAM174B FAT1 FBXO15 FHDC1 FLNB FNDC5 FOLH1 FSTL1 FTO FUCA1 FUCA2 FZD9 GLIPR2 GLUD1 GNAQ
GNRH1 GPR137B GRAMD2B GRB10 GSDME GSTM3 GTF2E1 H1-2 H2AC6 H3-3B HBEGF HIBADH HIBCH HMGCS2 HOXC13 HOXC8 ID3 IFI27L2 IFI44 IFIT2 IGF2R IGIP IGSF3 INHBB IRF2BPL
ITM2C ITPK1 JAG1 KCNU1 KIAA0513 KIF1A KIF5C KLHL1 KLHL20 KLK4 LACTB2 LAMB2 LAMP2 LAPTM4B LCN15 LDOC1 LMO4 LONP2 LPCAT3 LRRN1 LUM LYPD6B MAFB MAN2B2 MAST4
MATN2 MBOAT2 MEAF6 MESP1 METRN MFSD6 MGST3 MMP16 MOAP1 MR1 MTHFS MYL1 MYLIP MYO1B NAB1 NCAM2 NDUFB4 NEDD4L NEK1 NETO1 NFXL1 NIPAL3 NOTCH3 NRIP1 NSG1
NUCB2 NUP93 NXN OGA OPRK1 OR51E2 OR8G5 OSBP P3H2 PAGE1 PAK1 PAM PARP9 PBX3 PCDH11X PCDH11Y PCGEM1 PCSK1N PCYOX1 PEG3 PELI2 PGM2 PIGH PIGX PIGZ
PIK3CB PJA2 PLEKHB1 PLGRKT PLPP1 PLPPR2 PNPLA4 POLR3GL PPIC PPP3CB PRCP PRDX6 QSOX1 RAB29 RAB3GAP1 RANBP3L RASEF RDH11 REEP1 REG4 RETSAT RFTN1 RGL1 RHOB RIMS3
RLN1 RLN2 RNA18S5 RNF145 RNF150 RRAGB S100A16 SAP18 SCARB2 SCD5 SCNN1A SDSL SECISBP2L SELENBP1 SEMA3C SEMA6A SERPINI1 SESN1 SHC4 SKAP2 SLC16A9 SLC22A17 SLC27A2 SLC30A4 SLC35A5
SLC39A10 SLC41A1 SLC45A3 SLC49A4 SNRK SORL1 SRSF8 STEAP2 SUSD2 SYTL4 TAF15 TBC1D4 TCP10L TDP1 TEF TESC TM7SF2 TMEM158 TMEM181 TMEM59 TMEM59L TMEM79 TMEM9B TMT1A TOR1AIP1
TP53INP2 TRIM49 TRIM49C TRIM51 TSHZ3 TSPAN31 TSPYL1 TTR TTTY15 TUBB4A U2AF2 UNC13B VCX VCX2 VCX3A VCX3B VCY VCY1B WFS1 WNT5A ZDHHC14 ZIC2 ZMIZ1 ZNF680 ZNF91
ZSCAN18
